Gene list: BRD-K03536150
Species: Homo sapiens
Database: Harmonizome dataset LINCS L1000 CMAP Chemical Perturbation Consensus Signatures
Set type: small molecule perturbation
Association: gene-small molecule associations by differential expression of gene following small molecule perturbation
Measurement: gene expression by L1000 assay

Increased expression (14):
CDCA4 TEX10 MAP7 NUDT9 WASHC4 CASP2 UGT2B17 ZG16 PYY HMG20B PDYN PAX5 SNAP25 MOB3B

Decreased expression (16):
COPS7A, SRC, TLR8, RNF19B, AOAH, CCR1, ID4, CD4, CX3CR1, E2F2, FAM50A, TXLNA, RIN2, NXF3, MYO1F, ANKRD10
